Organism: Homo sapiens
Source: Enrichr library RNA-Seq Disease Gene and Drug Signatures from GEO
Set type: genes differentially expressed between conditions of a GEO RNA-seq study
Resource: http://www.ncbi.nlm.nih.gov/geo/

Up-regulated or higher (497):
MARS1, LIMA1, SRRM2, TRIM28, LAD1, IFFO2, MYRF, DOT1L, DDX21, S100P, HDGF, ACTG1, SHC1, DKC1, WASF2, SLC38A4, ERF, PHLDA2, MKNK2, LAMA3, SH3BP2, CEP170B, SACK1H, UBR4, TAGLN2,
RUVBL2, PPL, MTRNR2L12, CAPN15, GMEB2, ZNF207, ILF3, C6orf132, YWHAG, EZR, TOMM40, WIZ, MAPK6, YBX1, SLC6A8, SHMT2, SBNO2, LAMB3, SLC38A9, IARS1, KLF10, RHOF, ARHGAP32, HUWE1, PPRC1,
TRIM25, ABTB2, SESN2, POLR1A, FTH1, DVL1, ANXA1, LRATD2, CDH1, SUPT5H, HNRNPU, BAIAP2L1, RNF41, LTBP3, CSE1L, STIP1, LMNA, SMOX, SARS1, SSRP1, ENO1, FOXK1, RNF40, ARHGAP29, TOP1,
XBP1, DDX39B, ITGA3, U2AF2, EFNB2, SLC7A11, CD55, ZNF592, KPNB1, NHSL3, TUBA1C, PRELID3B, SCAF1, BRD2, PLIN4, EIF4A1, DDIT4, ADRM1, PRRC2C, EREG, RP11-958N24, TCF3, MYH9, FER1L4, AJUBA,
PTP4A1, CBX4, SLC38A2, CLUH, CCT2, PHLDA1, FBRSL1, FLNA, RAD23B, RRP12, MYADM, EPHA2, XPO6, HSPA5, MCL1, PHC2, SLC7A1, THBS1, PRRC2A, MGLL, SMG5, ZNF628, MET, TRNP1, CAPRIN1,
EPHB4, ARHGEF2, HNRNPF, TSC22D3, SLC38A1, LARP1, H1-0, LDLR, SEMA7A, AREG, GPC1, AEN, ERRFI1, EPPK1, ASNS, CLIC4, AQP3, NIBAN2, IER3, EPB41L1, JUNB, ITGB1, EIF2S2, TGOLN2, PDCD11,
HSP90AB1, IER2, KLF6, BCL3, MED15, GRK2, RAC1, TFE3, SOCS7, CYP3A5, EPS8L1, ETF1, FGFRL1, LONP1, TMBIM1, DUSP8, ZFR, SPTBN1, ZNF787, HOXB9, CDC42EP4, ANXA2, GTPBP4, ITPK1, GCLC,
EIF3J, TSC22D1, MYBBP1A, SMAD3, SFPQ, MKI67, FAM91A1, ZFAND5, TIMM44, GPT2, NOP58, RARA, ST3GAL1, IRF2BP2, PLIN2, MCM7, INO80, DEDD2, YBX3, GPI, ATN1, SLC2A1, OGT, BAZ1B, KDM6B,
GPRC5A, CCT7, TXNIP, ATP1A1, ROCK2, PROSER1, TINAGL1, NAA50, TEAD1, HNRNPK, TNFRSF21, DCBLD2, DHRS3, HAPSTR1, CCT5, CNOT1, MYBL2, HSP90AA1, JUND, ACTB, VPS37B, MAFK, AP3D1, TRAF4, ABCF2,
ZBTB7B, RARG, SLC6A9, CELF1, NPIPB5, SLC3A2, AC138969, IRAK1, NOLC1, SLC1A5, MAP1LC3B, CDV3, ARHGAP23, SIAH2, HNRNPA2B1, PKD1, TJP1, NUCLEOLIN, GCN1, MBNL2, TPX2, TASOR2, GJB2, TARS1, EWSR1,
CDC42EP1, ZNF282, TES, PCNX3, TJP2, BAG6, SRXN1, WARS1, ITGA6, SPEN, KLF3, PKM, AHNAK, ZFP36, HSPG2, MT-ATP6, TRAP1, GARS1, EIF5A, ESRP1, KRT18, AXIN1, FUS, SUPT6H, MT-CO2,
TNRC18, AKR1B10, AMIGO2, ZBTB7A, KRT20, EIF4G2, PTBP1, LMTK1, PROSER2, SCRIB, STRN4, PPP2CA, AGO2, IRS2, TSC22D2, HK2, NECTIN2, ID1, ACTN4, TRIM31, PFN1, FBRS, SRC, SEMA4B, PVR,
SF1, PLXNB2, FOS, CSNK1A1, FOXO3, DNM2, CAVIN1, ATXN2L, MAP2K3, TXNRD1, TNFRSF12A, CEBPG, PLCD3, GTPBP2, MYC, CNBP, PPP1R15A, RDH10, GTF2IRD1, KPNA4, CCT6A, SAPCD2, HBEGF, YARS1, LIPE,
MFN2, NPC1, CEBPB, MIDN, PCK2, TRIM44, BCL9L, C19orf48P, NPIPA1, PPP6R1, H1-10, ARHGAP26, TMEM184A, AKNA, MT-ND4, HECTD1, VEGFA, TAF15, RAI1, SFN, PTPRH, ADAP1, MEPCE, AGPAT2, PA2G4,
SYNCRIP, ELF4, H3-3B, TRIB3, FOSL1, ANKRD11, SRCAP, ELOVL1, BLTP3A, PSAT1, HNRNPL, ATF3, ZFP91, SET, MAFF, COTL1, ANXA11, PIEZO1, FLNB, JAG1, EIF4G1, PSME3, CHD2, UGT1A10, BCAR1,
CARS1, HSPD1, JUN, RELA, EIF1, CHAC1, GSE1, EGR1, ZYX, LRRFIP1, SPRED1, ITGB4, TRIM8, MICALL1, RP11-1212A22, NTSR1, SLC7A5, EIF4H, NAT10, PFKP, SEMA3B, GDF15, MUS81, HMGA1, FOSL2,
ZNF598, SERBP1, PMEPA1, CDHR5, CDC42BPB, PNPLA2, AK2, SDC4, PPP1R15B, ERBIN, EPRS1, NFAT5, CD151, SNRNP70, TRIB1, SH3TC1, KLF5, CNOT12, PKD1P1, ACSL5, POF1B, NCOR2, IFRD1, RAD21, ELF3,
SHH, CREBBP, ODC1, RBM10, CTNNA1, DUSP1, B4GALT1, XPOT, RBM47, MAT2A, GSPT1, MAL2, PPARD, STK40, PKP3, HGS, KLK6, SLC16A5, CSNK1D, PIM3, LPIN2, HSPA9, NFE2L2, BHLHE41, DHX34,
PICALM, FHL2, DDX5, DDX56, WAC, VASP, ADNP, SLC4A2, EIF3C, RHOB, TOR4A, GADD45A, SQSTM1, ALPK3, MTHFD2, ZNF609, PKD1P6, FOXP4, ARHGAP27, SRSF6, STK10, TNFRSF1A, ATP5F1B, TLE1, BRD4,
ATF4, GFPT1, PYCR1, EFNB1, SEC16A, LCN2, MPRIP, LMO7, VARS1, DIAPH1, MGAT4B, KRT8, MT-CO3, KRT80, TNK2, DNAJA3, TCOF1, SNTB1, RNF43, FOXQ1, FURIN, ABCC3

Down-regulated or lower (498):
SLC35E2B, DBNL, RACK1, TRAF7, RPS2, SNX33, PROM2, ERBB3, SND1, EPHB3, PLOD3, GLUL, MT-ND6, ARFGAP1, SNX8, SIDT2, RPS11, RPN1, PLD1, AGRN, DAB2IP, ERBB2, VSIG10L, LLGL2, MEGF8,
ATP11A, CRACR2B, CYB561, NYNRIN, ADGRG1, MT-ND1, LAMA5, ATP6AP1, CDCA7L, PIP4K2B, USP54, ALDH1A1, MYORG, ZFPM1, SLC39A1, ACSL3, STAT6, TPRG1L, MARCKSL1, KDELR2, TMC4, PLD3, NUMA1, ELMO3, P4HB,
CAPNS1, STARD10, PLCG1, HOXB5, CUL7, MAN2B2, CD82, UBE4B, DCAF7, PARP1, RXRA, FKBP10, GTF2I, INCENP, DMXL2, CDT1, SLC29A2, MAPK13, FDPS, MVD, RBBP7, PLXNB3, ITM2C, TSPAN1, ERGIC1,
FERMT1, KIF12, LPCAT3, PPP2R1A, EMP2, FLOT2, LASP1, AJM1, TSPAN3, HSP90B1, IDH2, GNAI2, ACLY, ITPR3, STT3A, ARHGEF1, PPP1R9B, PAM, LYPLA2, SPPL2B, LRP8, SORT1, POLM, ACACA, CORO2A,
SLC35B2, CD24, PABPC1, PLK2, CAPN5, SLC12A2, RAB5B, CLDN4, SLC12A9, ZDHHC8, RPL23, NSUN5P1, CALM1, PCYT2, TBC1D16, FKBP9, ARHGEF17, THEM6, PTMA, SEMA3F, KDELR1, TPT1, TECR, BCAP31, TSPAN8,
LRCH4, CLPTM1L, RPS3, RAP1GAP, TTC3, CLSTN3, TGM2, DAZAP2, LGALS4, MUC20, PDIA3, AC010970, TUBB, EIF4B, WNK4, EHMT2, SLC44A2, FCGBP, TNFRSF14, SHKBP1, SLC44A4, CYTH2, HSPA1B, BAIAP2L2, TMEM63A,
COPG1, PLXND1, MROH6, LIMS2, DGCR2, RBBP4, CDK5RAP3, SLC25A6, AKAP9, DENND11, PGD, PIDD1, TIMP2, PIK3R2, EMC10, SLITRK6, SPINT1, SLC45A4, TMED9, ST3GAL2, FCGRT, CLSTN1, GALNT12, TM7SF2, CALR,
SLC25A5, USH1C, GAPDH, INF2, FARP1, GNE, BLTP2, GSN, MVK, PTK6, CYBA, HECTD3, PPP1R16A, TSC22D4, DEGS2, LAMP1, AL513122, ACSS2, FHOD1, WFS1, NUCB1, DOK4, ACSL4, GASK1B, RUSC1,
SDHA, ATG9A, PRRC1, IDH1, HSPA1A, C6orf62, CHPF, SFXN3, VIL1, LZTS2, GUK1, CNPPD1, OSBPL5, NPDC1, PGGHG, SYNGR2, CTSD, SF3A3, PPP1R13L, CPT1A, RRBP1, SEC61A1, SLC67A1, CTSA, PTPRF,
FGFR3, RIPOR1, TKT, TBC1D17, SREBF2, HOXB3, SLC35C1, TM9SF4, MT-CO1, QARS, DHCR24, TUBA1B, GSTK1, COMT, TAPBP, UPK3B, ARHGEF16, PTK2, ARPC5, RETREG2, SERINC5, HOXA13, LIG1, SPINT2, ATP2A3,
SORL1, EEF1A1, MYH14, LRP10, PDIA6, GNS, INPPL1, ATP1B1, TMC6, PPDPF, MCF2L, CYB5R3, MTMR4, IQGAP1, NOL4L, AGR2, UTRN, EEF1G, RABL6, PAQR4, LGALS3BP, QSOX1, HMGCS1, DDAH2, SLC1A1,
HOXB6, CACNB3, JADE2, ABCC4, HDLBP, CAPN1, CSPG4, SQLE, COL9A3, ANO9, MGAT5, LDB1, TNS3, SCD, HDAC10, NR1H3, NQO1, EIF3D, LMTK3, TSKU, MXD4, PRICKLE4, TTYH3, GRN, IDI1,
LYZ, SH3GLB2, AGFG2, SLC12A7, MUC13, MT-CYB, SCAMP2, GRAMD1B, CFTR, ST14, IL13RA1, ACSL1, RASA4, MYO1D, RBBP8NL, CHDH, PLXNB1, SPDEF, TMEM132A, PDXK, WDR6, RPL10, CCNL2, RPL3, BRAT1,
PROM1, TPRN, TLE5, SULF2, ABCD1, ANXA13, DDR1, GABRP, TRAM1, CFL1, LIME1, PAPSS2, TM4SF4, DAG1, LTBP4, TPP1, MINK1, PAK4, LRP1, G6PD, CANX, DPEP1, CLPTM1, LGR4, PRR12,
CALCOCO1, CACFD1, SLC25A29, HES6, RPL7A, TBCD, BCAS1, RAB1B, MT-ND5, CORO1B, ENC1, RAB3D, WDR81, LY6E, TCIRG1, SSH3, ADD1, PBXIP1, SLC40A1, IVNS1ABP, SDC1, CD63, CREB3L1, ANXA4, RGL3,
PRKCSH, GJB1, MLEC, KIAA2013, CALM3, RPL41, HID1, RNPEP, DHCR7, SLC44A1, POLD1, PTPA, CANT1, TMPRSS4, LRBA, AXIN2, STXBP1, TMSB10, RAPGEF3, VAT1, TNS2, LRRC45, TRIM29, ABHD17A, SLC25A23,
CBX5, PLCB3, ABCA2, RPL13A, PTK7, GATA2, CD276, MGAT1, PXN, ATP13A2, WNK2, SF3B1, PEX6, TPCN1, COPA, HSPA8, RHPN1, TM9SF2, NADSYN1, CAMK2G, NIPSNAP1, MVP, COL17A1, HERC2P2, EME2,
EVPL, LPCAT1, PTOV1, UNC93B1, MARVELD1, BSG, LSS, GSTP1, HDAC7, EEF2, CTDSPL, KLC4, MYOM3, LPCAT4, TRIM2, MAGED1, RP11-295K3, AOC1, PDIA4, SLC25A1, TM7SF3, VWA1, RTL10, ZMYM3, SEMA4G,
CD44, LRP5, CHPF2, SURF4, ZFTA, RAB11A, ABCG1, SP6, BMP4, MUC5AC, NOTCH1, ARHGDIA, SLC6A20, INSIG1, CDCA7, PRXL2B, RASA4B, NRBP2, VCP, CST3, TMEM94, GRINA, RPL28, IGF2, RPL8,
SPNS2, SIGIRR, HNF4A, COL27A1, AP2B1, MUC2, VPS18, ARAP1, MBOAT7, EPN3, CLDN3, PNPLA6, MMP15, SREBF1, TSC2, BCAM, SERPINA1, ALDH3B1, CXXC5, NBEAL2, TM9SF3, MICALL2, PCSK9

Set: GW3965 Tumor-HT-29 48hrs GSE77039
Study: GSE77039
